Organism: Homo sapiens
Source: Harmonizome dataset Tahoe Therapeutics Tahoe 100M Perturbation Atlas
Set type: drug perturbation
Association: gene-drug perturbation associations by differential expression of gene following drug perturbation
Measurement: gene expression by RNA-seq

Increased expression (100):
- PTGS2 (prostaglandin-endoperoxide synthase 2)
- GAPDH (glyceraldehyde-3-phosphate dehydrogenase)
- FTH1 (ferritin heavy chain 1)
- EXT1 (exostosin glycosyltransferase 1)
- OSMR (oncostatin M receptor)
- NRP1 (neuropilin 1)
- TMEM156 (transmembrane protein 156)
- HIF1A (hypoxia inducible factor 1 subunit alpha)
- PHLDA1 (pleckstrin homology like domain family A member 1)
- RUNX2 (RUNX family transcription factor 2)
- ITGA2 (integrin subunit alpha 2)
- NRIP1 (nuclear receptor interacting protein 1)
- FN1 (fibronectin 1)
- ABCA1 (ATP binding cassette subfamily A member 1)
- PRRC2C (proline rich coiled-coil 2C)
- AHR (aryl hydrocarbon receptor)
- SOS1 (SOS Ras/Rac guanine nucleotide exchange factor 1)
- P4HB (prolyl 4-hydroxylase subunit beta)
- FLNA (filamin A)
- CYP1B1 (cytochrome P450 family 1 subfamily B member 1)
- CD44 (CD44 molecule (IN blood group))
- PRPF8 (pre-mRNA processing factor 8)
- FNDC3B (fibronectin type III domain containing 3B)
- ETNK1 (ethanolamine kinase 1)
- CLTC (clathrin heavy chain)
- MYH9 (myosin heavy chain 9)
- PKM (pyruvate kinase M1/2)
- KSR1 (kinase suppressor of ras 1)
- RICTOR (RPTOR independent companion of MTOR complex 2)
- TPR (translocated promoter region, nuclear basket protein)
- DOCK5 (dedicator of cytokinesis 5)
- SEC23A (SEC23 homolog A, COPII component)
- GPCPD1 (glycerophosphocholine phosphodiesterase 1)
- SEC31A (SEC31 homolog A, COPII component)
- NPC1 (NPC intracellular cholesterol transporter 1)
- LOC112694756 (uncharaterized LOC112694756)
- WDR26 (WD repeat domain 26)
- BIRC6 (baculoviral IAP repeat containing 6)
- WAC (WW domain containing adaptor with coiled-coil)
- NR3C1 (nuclear receptor subfamily 3 group C member 1)
- ITGB5 (integrin subunit beta 5)
- IL6ST (interleukin 6 cytokine family signal transducer)
- TBC1D8 (TBC1 domain family member 8)
- KLHL5 (kelch like family member 5)
- TFPI (tissue factor pathway inhibitor)
- CAB39 (calcium binding protein 39)
- HS2ST1 (heparan sulfate 2-O-sulfotransferase 1)
- B4GALT5 (beta-1,4-galactosyltransferase 5)
- SIPA1L1 (signal induced proliferation associated 1 like 1)
- NTN4 (netrin 4)
- MAP1B (microtubule associated protein 1B)
- COG5 (component of oligomeric golgi complex 5)
- HOMER2 (homer scaffold protein 2)
- ANKRD17 (ankyrin repeat domain 17)
- ATP2B1 (ATPase plasma membrane Ca2+ transporting 1)
- SPRED1 (sprouty related EVH1 domain containing 1)
- PLPP6 (phospholipid phosphatase 6)
- PELO (pelota mRNA surveillance and ribosome rescue factor)
- PTBP3 (polypyrimidine tract binding protein 3)
- SLC44A1 (solute carrier family 44 member 1)
- GLIS3 (GLIS family zinc finger 3)
- FBXW11 (F-box and WD repeat domain containing 11)
- TGM2 (transglutaminase 2)
- GALNT2 (polypeptide N-acetylgalactosaminyltransferase 2)
- RBMS1 (RNA binding motif single stranded interacting protein 1)
- ETV6 (ETS variant transcription factor 6)
- EREG (epiregulin)
- FNBP1 (formin binding protein 1)
- SMAD3 (SMAD family member 3)
- NAMPT (nicotinamide phosphoribosyltransferase)
- RBPJ (recombination signal binding protein for immunoglobulin kappa J region)
- ATP2B4 (ATPase plasma membrane Ca2+ transporting 4)
- LTBP1 (latent transforming growth factor beta binding protein 1)
- SFTPA2 (surfactant protein A2)
- SMOX (spermine oxidase)
- ANKRD28 (ankyrin repeat domain 28)
- DCBLD2 (discoidin, CUB and LCCL domain containing 2)
- BNIP3 (BCL2 interacting protein 3)
- FAM3C (FAM3 metabolism regulating signaling molecule C)
- EEF2 (eukaryotic translation elongation factor 2)
- APLP2 (amyloid beta precursor like protein 2)
- MAP3K9 (mitogen-activated protein kinase kinase kinase 9)
- EEF1G (eukaryotic translation elongation factor 1 gamma)
- SYNJ2 (synaptojanin 2)
- ADD3 (adducin 3)
- NPAS2 (neuronal PAS domain protein 2)
- MCTP2 (multiple C2 and transmembrane domain containing 2)
- ARHGEF12 (Rho guanine nucleotide exchange factor 12)
- PTPN14 (protein tyrosine phosphatase non-receptor type 14)
- RAB3GAP2 (RAB3 GTPase activating non-catalytic protein subunit 2)
- FAF2 (Fas associated factor family member 2)
- EPS8 (EGFR pathway substrate 8, signaling adaptor)
- LIFR (LIF receptor subunit alpha)
- COPA (coat protein complex I subunit alpha)
- RAB31 (RAB31, member RAS oncogene family)
- NFKBIZ (NFKB inhibitor zeta)
- CNOT1 (CCR4-NOT transcription complex subunit 1)
- FBXL5 (F-box and leucine rich repeat protein 5)
- SETD5 (SET domain containing 5)
- CDC73 (cell division cycle 73)

Decreased expression (100):
NRG1 HSPA5 PTMA TMSB10 ASPH MT2A HMGA2 TPT1 TRIO KCNMA1 HLA-B INTS6 FTL TMSB4X S100A10 HSP90B1 RPS19 AHNAK LIMCH1 EFNA5 AEBP2 RPS6 LMNA SLC5A3 HILPDA
IER3 IMMP2L SLC2A3 RABGEF1 CXCL8 RPS29 IGFBP3 VIM RPS8 RPL35A RPS21 ZSWIM6 GBE1 SERPINE2 MYOF HNRNPA2B1 IFI27 LRRC23 FLNB CTBP2 RAI14 B2M CANX KCNQ5 GNAS
NUCKS1 RPL23 WSB1 MRPS6 CAPZA2 NPM1 RPS3 GRB10 RPS27A PSD3 TENM4 SOX5 RAD51B SLC35F3 RPLP1 RPL36 CADM1 LRRFIP1 RPS24 DNAH5 FHIT NALF1 LRMDA RPL12 MARCKS
FAM13A MCL1 HSP90AA1 AKAP12 RPL31 HNRNPH1 TBC1D22A RPLP2 ZC3HAV1 RPL38 ENO1 EZR HNRNPU ANXA2 ZFP36L1 FOSB EIF1 ERRFI1 RPS27 TFPI2 HSPH1 RPS23 APBB2 JUN S100A9

Set: Pimozide_SW 900
Pimozide perturbation in SW 900 cell line (Tahoe Therapeutics)
